# GLUCOSE

Organism: Rattus norvegicus
Source: PTMsigDB
Category: sites that change under a treatment, curated by PhosphoSitePlus

Proteins with sites that go up (3):
- Akt1 (AKT serine/threonine kinase 1): S473 up; PMID 17079231, 11916914
- Mapk1 (mitogen activated protein kinase 1): T183 up; Y185 up; PMID 15001544, 11916914, 21357465
- Mapk3 (mitogen activated protein kinase 3): T203 up; Y205 up; PMID 15001544, 11916914, 21357465
